Experiment: NFE2L2 KO MOUSE GSE18344 CREEDSID GENE 961 UP
Species: Mus musculus (genes given as human orthologs)
Database: ChEA3 benchmark signatures
Content: genes that go up after a single transcription factor is knocked out, knocked down or overexpressed (GEO study)

Genes (120):
A4GALT, ABHD15, ADAMTS15, ADAP1, AHSP, ALAS2, AMHR2, ANGPTL7, ANXA8, BAIAP2L1, BIRC5, CAMP, CCDC122, CCL17, CCNA2, CD207, CD46, CD99, CDC6, CDCA7L, CHAC1, CLCA3P, CLEC7A, COL17A1, CSF2RBP1,
CUTC, CXCL1, CYP1A1, DCAF17, DHODH, DPEP1, EBI3, EDN1, ENTPD1, ESM1, EXD1, EXOC6B, FAM107A, FAM162B, FAM220A, FKBP5, GDPD3, GNB1L, GPC3, GPNMB, GPR65, GRP, GZMB, H2BC4, H2BP2,
H3C3, H3C4, HAVCR2, HEMGN, HOMER2, HTR2C, IL18BP, IL1B, ILDR2, KANTR, KCTD12, KLHL29, KLRG1, KNTC1, LILRB4, LRP4, LYVE1, MAP10, MAP3K6, MCOLN3, METTL4, METTL8, MMP12, MMP13, MRAP2,
MYRIP, NPL, NPR3, OCEL1, OLR1, PARS2, PDE8A, PDE9A, PIM2, PKIB, PLEKHJ1, PMAIP1, PRCC, PRSS22, RAMP3, RBM45, RBSN, RGS1, RSAD2, SAMD12, SAMD4A, SAMSN1, SEMA7A, SIK1, SLC13A4,
SLC26A4, SLC4A1, SLC6A2, SNCA, SPC24, SPIDR, STK33, TCF23, TESK2, TMEM252, TNFSF9, TRIM68, TSLP, UBE2C, UBE2L6, UCP2, WIPF3, XDH, ZBTB16, ZMYND15
